# Indoramin

Organism: Homo sapiens
Source: Enrichr library LINCS L1000 Chem Pert Consensus Sigs
Set type: genes differentially expressed after treatment with a drug or compound
Resource: https://maayanlab.cloud/sigcom-lincs/#/Download

Up-regulated or higher (244):
PPM1A RGS4 TBL1X SERPINE2 SCD SCNN1A HSPA1A PTTG1 TPM4 EMX2 RBPMS ATXN1 ANXA5 RNF167 PARM1 DACT1 CD59 KIF14 SOAT1 TMX4 SLC47A1 TMEM230 SPATS2L SIDT2 CD164
FBP1 SFRP4 SFTPA2 ITGAL RRS1 TMEM158 PUM2 AOX1 DPYSL2 CD9 TAGLN SEMA4D NHERF1 YME1L1 TLK2 CEACAM1 OXA1L CEACAM6 ACOT9 TIMP3 ETV1 PRKAR2B NUSAP1 ACSL3 NDP
ACTB TP53 HACD1 CLIC3 NPY CSGALNACT1 AKR7A2 MARCKSL1 CPM PDE8B AMD1 DPYD LILRA2 NFASC ISOC1 TCTA RHOBTB3 RNF130 CRYM TMSB15A IL2RG SNAP25 SLC5A6 AZGP1 SPTSSA
DLST SLC15A2 CHGB PC SRRM1 COG7 ACTG2 GREB1 SFRP1 EFEMP1 MAPK13 PHLDA1 COL9A2 LCP2 HNMT VLDLR DNAJB6 ENC1 PLP1 NKX2-1 ACTN1 G6PD GPD1L GANAB RASGRP1
SOBP CITED2 PEG10 TMEM135 FZD2 SIDT1 ACSL1 ID3 PNMA2 DUSP1 MS4A3 PRKACB TPCN1 SIX1 PLOD2 DLK1 SNTB1 ATP8B4 PHLDA2 SLC6A14 NEDD9 SPDEF PRKCH DACH1 GNS
CHD7 NR1H2 TMEM131L PTGER4 VAV3 TARBP1 ACTA2 RPS4Y1 CRLF1 PDIA3 LTA4H ROR1 SLC14A1 B3GNT2 FMO2 TSPYL5 CDC42EP3 COCH EPHX1 ZCCHC2 MYO5C RHOB TCEAL2 GALNT7 DHDDS
TMEM123 S100P AGR2 KRT7 SLC4A4 PCP4 TGM2 GNA13 PSRC1 ELOVL5 TCF7L1 CADM1 FCMR IGFBP5 CST3 GADD45B IER2 ELF5 CDH2 CAPN3 TRMT5 RERE PON3 NCKAP1L CRISP3
MLPH NCAM1 ATXN7L3B MAX RASSF4 TSPOAP1 G3BP1 TAF15 LGALS3BP HLA-DQA1 BAG3 KIF20A NR2F1 MAP7 ALDH3A2 TNC PACSIN3 GPER1 ANGPT1 ST3GAL5 FXYD2 LTF ROPN1B ARHGDIB PCYOX1
GATA2 FAM120A SORT1 NPR3 OPN3 KIF5C MAOB PLPP3 NETO2 ITPR1 MUC5B CXCL12 EIF4B MYB LDOC1 LEF1 CRABP1 CDC20 CEMIP BCAS3 LRRC17 MMP8 ABAT RAD23B SRSF1
CD84 CAPG LMO3 ATP8A1 NRP1 KDM5D ACSS3 AR NEBL CRYBG1 DEPTOR CAPZB FN1 DIRAS3 IQGAP2 LRP2 UXS1 MGP ECHDC2

Down-regulated or lower (248):
CHP2, JUP, SPINK1, DSP, MRE11, REG1A, NPTX2, NDUFA6, CYTIP, SPRR3, ITM2C, FBLN2, CHN1, ABHD6, FCGR3B, CSTA, ATG3, BPGM, ATP10B, IFI30, PTP4A3, FRZB, SPRR1B, TNFAIP6, CLIC5,
GJA1, ARHGAP29, HIGD1A, AADAC, SRGN, FGB, STEAP1, CFB, LRP4, GPX2, PELI1, ITGB1BP1, MSANTD2, TFR2, ITGB4, CA2, KRT20, RPS27L, UGT2B17, ATF3, MRPL18, CXCL1, MMP3, NDUFB6, LAP3,
CAMSAP2, AKR1C3, ADA, COXFA4, IFI44, SERPINB5, ADH1C, CDH17, CXCL10, LGALS4, MDK, CAV2, CXCL6, MELK, RELN, PSAT1, S100A9, AKR1B10, HEPH, SFN, FABP1, GAPDH, ETS2, ARNT2, RAB40B,
CASP10, REG1B, AHNAK2, TXN, CTTN, CIAO3, SASH1, RAI2, TSPAN8, CXCL14, CFTR, MGLL, RTN2, ALOX5, AQP9, IL1RN, SST, LAMB3, SEMA5A, UPP1, FEZ1, KLK7, NGRN, DMBT1, HSPA8,
PERP, VRK1, TPD52, UGT2B15, KRT5, DSC3, CD93, GRHPR, KRT6B, MUC2, PFDN4, DAXX, PNOC, IRF7, ADIRF, SLAMF7, FOXF1, UPK1B, ASS1, MMP10, COL17A1, SNCA, GPA33, ACKR3, PFKL,
STK10, PRAME, CXCL8, LSM5, S100A2, NUP93, SLC7A11, SYBU, CFD, REX1BD, CD40, NNMT, SPON2, MYO1D, MRPL13, COL5A2, MAFB, IFI27, PI3, KRT6A, HSD17B2, DCTN3, MET, UPF3B, SLC1A1,
CASP4, MCAM, CYP2C9, ISG15, SNCG, NXN, LYZ, LAMC2, SLC12A2, CXADR, MT1M, CEACAM7, FKBP11, CBS, DNAJA1, CTSK, PCOLCE, SLC30A1, SCGB2A2, GRAMD1C, METTL5, CYP3A5, DOK5, RPS5, COX7A1,
AKR1C1, CYP2C18, DNAJC2, ABHD3, KRT13, REG3A, CXCL2, DEGS1, FKBP4, PBLD, HAT1, KLK10, TP63, CCNB2, TRIM29, EIF5A, TOB1, KRT17, CALML3, MX1, MECOM, JAG2, NELL2, DEFA5, MZB1,
ZBED2, CYC1, SPRR2B, COQ8A, ACKR1, DSG3, ANXA1, IFNGR1, IL1RAP, NCKAP1, AREG, CEP57, FGFR2, TFRC, ATP2B1, TM4SF4, SCGB1D2, LAMB1, GRB7, KRT14, BTG3, SNAI2, VNN1, TNFRSF17, CNIH4,
POU2AF1, KCTD12, GAS6, IL1R2, DEFB1, SIK1, G0S2, ASNS, CYP4B1, STXBP6, CFH, CASP1, CSTB, SPRR1A, CRELD2, WNT5A, ZNF395, JCHAIN, IFIT1, F2RL1, CCNE1, FBXL12, FOXF2
